Experiment: MSGN1 OE MOUSE GSE29848 CREEDSID GENE 1630 UP
Species: Mus musculus (genes given as human orthologs)
Database: ChEA3 benchmark signatures
Content: genes that go up after a single transcription factor is knocked out, knocked down or overexpressed (GEO study)

Genes (257):
PPIB, CRIPTO, FABP7, RPL28, VBP1, PXDN, SEM1, MCM6, NNT, ID1, MYL6, TBCA, DOCK11, RPL3, EOMES, CSDE1, BNIP3L, CST3, CNPY2, TSEN34, GMNN, ETV2, KDM1A, PLP2, SFXN1,
PHLDB2, CACHD1, F2R, ING2, BEX3, RPL4, LEFTY2, CDH11, CNN3, ARL3, UBE2E3, DLL3, YWHAE, NEK9, RPL22, CDK1, RBMS1, RBBP7, CRMP1, DDIT4, HMGCS1, FKBP3, NACA, SH3BGRL, MKI67,
MACROH2A1, ALPL, RDX, PRICKLE1, EEF2, BEX1, MAGOH, FHL1, IFITM1, HNRNPUL1, NT5DC2, TCP1, MARCKS, PAFAH1B3, SALL4, TMSB4X, RNPS1, SMAD1, H2AZ2, LBR, CDC42EP4, SRSF3, PIGQ, SNRPD1, PCBP4,
NDUFC1, PPP1CC, LIMD2, CALM2, TAGLN, COX7A2L, LHX1, TES, RPL26, PITX2, TMSB10, PKDCC, H3-3A, PPP1CB, SNX2, HES6, FSCN1, METTL5, KIF20A, HMGB2, RNF145, GLUL, SNRPE, TBXT, FAU,
RHPN2, PAICS, HSP90AB1, NUDT21, SNRNP27, PHC2, SNRPD2, RPL15, HMGN5, TMEM256, RPS13, TCEAL8, HNRNPLL, CCNB2, GREB1L, BSG, IMPDH2, CNIH1, AP3S1, LRRC58, ACTN1, ABRACL, S100A10, RPS4X, RRM2,
MRFAP1, RAPGEF2, ANP32A, PEG3, TPM4, DDAH2, VDAC3, RPS10, FDPS, BNIP3, APLNR, UPP1, PRTG, IER3, RPL7, GTF2E2, STMN1, CDH2, SNHG8, RNF149, PROM1, TMX1, LEF1, HMGA2, FMNL2,
HPRT1, DPYSL2, UQCRH, FABP5, TUBA1A, ERO1A, SLC2A1, ACAT2, MARCKSL1, EZH2, CCNI, COX4I1, NUAK1, RAN, CYP26A1, MEX3B, PHLDA2, C12orf57, COX6B1, PSAT1, NANOG, GALK1, SNX24, KCTD6, RPL23A,
MOGAT2, RCN2, PGAM1, RAP1A, MYADM, CCT2, MDK, RPL18, FSTL1, CLIC4, FN1, RPS15A, FAM162A, TSC22D1, LAMTOR5, NDUFB11, AMOT, DACT1, HMGB3, HSP90B1, SMARCD2, CPE, PGK1, ANP32E, LLGL1,
CALM1, TJP1, VAPA, MRPS33, IGF2, TCEAL9, KHDRBS1, COTL1, FLNB, RBP1, NDUFA12, LDHA, SNHG6, ID3, CYCS, SNRNP25, HMGN1, ATP5PO, IGFBP4, PHGDH, HSPA5, RPL35, KRT8, HAX1, SLC7A5,
CD9, METTL9, DUSP9, PXDC1, RPL22L1, GNAS, HNRNPK, PPIC, H1-0, UQCRC2, ATP5PD, TEAD2, ALDOA, RPS20, TPI1, ADGRL2, ASNS, SUMO2, H3-3B, IVNS1ABP, DUSP6, PYCR2, SLC25A4, SMAD4, GNG10,
ZBTB18, SLC38A4, GDI2, UBE2C, MIXL1, SNX17, HNRNPA0
